Set: Minocycline
Species: Homo sapiens
Database: Enrichr library Proteomics Drug Atlas 2023
Set type: proteins whose abundance changes after treatment with a compound
Resource: https://www.nature.com/articles/s41587-022-01539-0

Up-regulated or higher (144):
- OSGIN1 (oxidative stress induced growth inhibitor 1)
- DENND5A (DENN domain containing 5A)
- PRKD3 (protein kinase D3)
- PDP2 (pyruvate dehydrogenase phosphatase catalytic subunit 2)
- SLC7A11 (solute carrier family 7 member 11)
- CELSR1 (cadherin EGF LAG seven-pass G-type receptor 1)
- ZNF100 (zinc finger protein 100)
- PSPH (phosphoserine phosphatase)
- GRPEL2 (GrpE like 2, mitochondrial)
- ZNF623 (zinc finger protein 623)
- PHGDH (phosphoglycerate dehydrogenase)
- INO80D (INO80 complex subunit D)
- TBC1D13 (TBC1 domain family member 13)
- ZNF658 (zinc finger protein 658)
- SLC1A4 (solute carrier family 1 member 4)
- DNAJC5 (DnaJ heat shock protein family (Hsp40) member C5)
- DST (dystonin)
- PLAU (plasminogen activator, urokinase)
- MIMS2 (mitochondrial inner membrane structural 2)
- SLC6A8 (solute carrier family 6 member 8)
- PSAT1 (phosphoserine aminotransferase 1)
- ZSWIM6 (zinc finger SWIM-type containing 6)
- PPARG (peroxisome proliferator activated receptor gamma)
- BBS1 (Bardet-Biedl syndrome 1)
- AFG1L (AFG1 like ATPase)
- IFFO2 (intermediate filament family orphan 2)
- SLFN5 (schlafen family member 5)
- GPT2 (glutamic--pyruvic transaminase 2)
- SLC7A2 (solute carrier family 7 member 2)
- KIAA1191 (KIAA1191)
- CEBPB (CCAAT enhancer binding protein beta)
- SERPINE1 (serpin family E member 1)
- METTL26 (methyltransferase like 26)
- NIBAN1 (niban apoptosis regulator 1)
- RAD51D (RAD51 paralog D)
- SLC7A1 (solute carrier family 7 member 1)
- FANCC (FA complementation group C)
- TRIB3 (tribbles pseudokinase 3)
- PSMG4 (proteasome assembly chaperone 4)
- ZFP62 (ZFP62 zinc finger protein)
- ZG16B (zymogen granule protein 16B)
- ARSB (arylsulfatase B)
- KMT2B (lysine methyltransferase 2B)
- PLXNB1 (plexin B1)
- SLC38A1 (solute carrier family 38 member 1)
- BPTF (bromodomain PHD finger transcription factor)
- COL7A1 (collagen type VII alpha 1 chain)
- FZD2 (frizzled class receptor 2)
- SYNE1 (spectrin repeat containing nuclear envelope protein 1)
- LRATD2 (LRAT domain containing 2)
- DHRSX (dehydrogenase/reductase X-linked)
- SLC6A9 (solute carrier family 6 member 9)
- SLC3A2 (solute carrier family 3 member 2)
- ABCA3 (ATP binding cassette subfamily A member 3)
- B3GALNT2 (beta-1,3-N-acetylgalactosaminyltransferase 2)
- PTBP1 (polypyrimidine tract binding protein 1)
- MACC1 (MET transcriptional regulator MACC1)
- MTIF3 (mitochondrial translational initiation factor 3)
- FBXL4 (F-box and leucine rich repeat protein 4)
- IFT22 (intraflagellar transport 22)
- TTYH3 (tweety family member 3)
- CES2 (carboxylesterase 2)
- EGR1 (early growth response 1)
- CPE (carboxypeptidase E)
- BNIP2 (BCL2 interacting protein 2)
- EPHB3 (EPH receptor B3)
- GTF2A1 (general transcription factor IIA subunit 1)
- ERCC8 (ERCC excision repair 8, CSA ubiquitin ligase complex subunit)
- MCRIP2 (MAPK regulated corepressor interacting protein 2)
- CBARP (CACN subunit beta associated regulatory protein)
- RIOK3 (RIO kinase 3)
- SLC7A5 (solute carrier family 7 member 5)
- NEIL1 (nei like DNA glycosylase 1)
- KLF4 (KLF transcription factor 4)
- PCK2 (phosphoenolpyruvate carboxykinase 2, mitochondrial)
- FAM221A (family with sequence similarity 221 member A)
- XRCC2 (X-ray repair cross complementing 2)
- IGFN1 (immunoglobulin like and fibronectin type III domain containing 1)
- ABHD18 (abhydrolase domain containing 18)
- PLEKHM1 (pleckstrin homology and RUN domain containing M1)
- WDFY2 (WD repeat and FYVE domain containing 2)
- ARHGDIB (Rho GDP dissociation inhibitor beta)
- LYRM7 (LYR motif containing 7)
- XIRP2 (xin actin binding repeat containing 2)
- BTBD7 (BTB domain containing 7)
- CSGALNACT2 (chondroitin sulfate N-acetylgalactosaminyltransferase 2)
- POF1B (POF1B actin binding protein)
- PREX1 (phosphatidylinositol-3,4,5-trisphosphate dependent Rac exchange factor 1)
- CCDC90B (coiled-coil domain containing 90B)
- SNX33 (sorting nexin 33)
- SESN2 (sestrin 2)
- HOXB9 (homeobox B9)
- NOL3 (nucleolar protein 3)
- AZGP1 (alpha-2-glycoprotein 1, zinc-binding)
- SLF2 (SMC5/6 complex localization factor 2)
- TRAPPC5 (trafficking protein particle complex subunit 5)
- B3GALNT1 (beta-1,3-N-acetylgalactosaminyltransferase 1 (Globoside blood group))
- ELF4 (E74 like ETS transcription factor 4)
- DPY19L2 (dpy-19 like 2)
- ATF3 (activating transcription factor 3)
- HIVEP1 (HIVEP zinc finger 1)
- LETMD1 (LETM1 domain containing 1)
- TUBE1 (tubulin epsilon 1)
- CORO2B (coronin 2B)
- THSD4 (thrombospondin type 1 domain containing 4)
- EPOP (elongin BC and polycomb repressive complex 2 associated protein)
- DALRD3 (DALR anticodon binding domain containing 3)
- PKHD1 (PKHD1 ciliary IPT domain containing fibrocystin/polyductin)
- SNTA1 (syntrophin alpha 1)
- GREB1 (growth regulating estrogen receptor binding 1)
- IFRD1 (interferon related developmental regulator 1)
- TACSTD2 (tumor associated calcium signal transducer 2)
- ICOSLG (inducible T cell costimulator ligand)
- RC3H1 (ring finger and CCCH-type domains 1)
- PPP1R15B (protein phosphatase 1 regulatory subunit 15B)
- LRRC8B (leucine rich repeat containing 8 VRAC subunit B)
- PXK (PX domain containing serine/threonine kinase like)
- KRTCAP3 (keratinocyte associated protein 3)
- PLA2G12A (phospholipase A2 group XIIA)
- SNAP91 (synaptosome associated protein 91)
- NAV2 (neuron navigator 2)
- RNF111 (ring finger protein 111)
- ZFHX3 (zinc finger homeobox 3)
- COQ2 (coenzyme Q2, polyprenyltransferase)
- VRK1 (VRK serine/threonine kinase 1)
- UBL7 (ubiquitin like 7)
- GIN1 (gypsy retrotransposon integrase 1)
- MICALL1 (MICAL like 1)
- ANKH (ANKH inorganic pyrophosphate transport regulator)
- RABEP2 (rabaptin, RAB GTPase binding effector protein 2)
- ACE (angiotensin I converting enzyme)
- PIP (prolactin induced protein)
- CCSER1 (coiled-coil serine rich protein 1)
- GSTO2 (glutathione S-transferase omega 2)
- SELENOK (selenoprotein K)
- MIER3 (MIER family member 3)
- METAP1D (methionyl aminopeptidase type 1D, mitochondrial)
- ADGRG1 (adhesion G protein-coupled receptor G1)
- POLR2M (RNA polymerase II subunit M)
- CLIC4 (CLIC family member 4)
- GDF15 (growth differentiation factor 15)
- AXL (AXL receptor tyrosine kinase)
- MYBPC1 (myosin binding protein C1)
- TIGD2 (tigger transposable element derived 2)

Down-regulated or lower (145):
VWA1, ACTN4, LMLN, ZNF362, RWDD2A, UBL5, AFAP1L1, NR1D2, BCO2, ZNF675, COMMD9, EIF4EBP2, STMN1, HSPA1A, PDLIM5, CLASRP, ARL4A, COA5, PTMA, NDUFV1, COX6C, NDUFS5, KRT8, NDUFS4, RBM4B,
CRIP1, LOXL2, OBSL1, MAGEA12, NDUFB4, COX7A2, TGFB1I1, NDUFA11, B2M, OSBPL7, ZNF227, DNAJC6, SEPTIN5, NDUFS1, PRDM16, ANKRD36C, GALNT11, PIM3, GATC, NDUFA7, VKORC1L1, COXFA4, ZNF175, MICB, FDFT1,
GABPB1, PCOLCE2, CD58, CLDN3, HAPLN3, PAFAH1B2, CRCP, CENPT, CEP104, RABAC1, NR1H2, CDK11A, KSR2, DNAJB5, PSRC1, HSPA8, ANKRD10, HEMK1, SLC19A2, RHBDF1, SQLE, CCDC102A, SNX21, ZRANB1, MCTP2,
TTLL5, DEGS1, SEC61A1, CRADD, ZNF428, MIB2, JPT1, NDUFB3, IFITM3, SMIM26, PRKCE, UQCC2, TET1, TBP, PPP2R2D, ARID5B, HERC3, BDH2, PET100, TMA7, FKBP14, IRX4, NOTCH3, BLOC1S3, ZSWIM3,
RPL26, ZNF707, UBE2B, ZNF226, CERS4, WHR1, UQCRQ, RGL3, RPL13A, HMGCR, INPP5J, KMT2C, CYP51A1, ZNF654, TPK1, MSLN, HMGCS1, PRELID3B, ZNF239, SET, STOML1, PCSK9, COX5B, TTLL4, COX7A2L,
NDFIP2, NDUFB7, ABHD4, NDUFB8, HSPA1L, BCORL1, TWSG1, COA4, HNRNPA1, HMBOX1, MANEAL, REEP3, GPRC5B, ZDHHC2, PAH, MRPL52, TNFRSF10D, UQCRC2, GRHL1, SAMD8
